Organism: Homo sapiens
Source: Enrichr library LINCS L1000 Chem Pert Consensus Sigs
Set type: genes differentially expressed after treatment with a drug or compound
Resource: https://maayanlab.cloud/sigcom-lincs/#/Download

Up-regulated or higher (242):
ACKR3, ACP6, ACTA2, ADD3, ADH5, AGA, AKAP1, AKR1C3, ALDH1A1, ALDH5A1, APOL1, APOLD1, ARHGDIB, ARID5B, ARL6IP1, ASF1B, ASRGL1, ATAD2, ATXN1, AURKA, BAMBI, BANK1, BBX, BCAS2, BHLHE41,
BLM, BMP7, BRCA1, BTBD1, BUB3, CAAP1, CADM1, CCDC47, CCL2, CCNE2, CCNF, CCNH, CCT6B, CDC20, CDC45, CDC7, CDKN1B, CENPU, CEP76, CFI, CHCHD7, CHEK1, CHMP6, CIAO3, CIRBP,
CLCA2, CLEC11A, CLEC2B, CNOT4, COG2, COL15A1, COPS7A, CPA3, CROT, CTSO, CXCL14, CXCL2, CXCL3, CXCL5, CXCL8, CYBA, CYTL1, DDB2, DLK1, DLX2, DMD, DTL, DUOX2, DUSP6, DUT,
EAF2, EGR1, EGR2, EGR3, ELF3, EPS8, ERLIN2, ETNK1, EXOSC9, F2R, F2RL1, FABP7, FAM169A, FDXR, FGFR3, FOXG1, FXYD3, GADD45B, GATA6, GINS1, GINS2, GOLGA8A, GOLGA8H, GPM6A, GPM6B,
GPX2, GSTZ1, HAT1, HELLS, HES1, HEY1, HMGB2, HMMR, HPF1, ID2, ID3, IFI27, IFIT1, IFT74, IGF1, IGF1R, IGFBP5, IL33, IMPA1, INAVA, ING3, JUNB, KCNJ16, KLF5, KRT10,
KRT17, KRT5, KRT6A, LACTB2, LAMP5, LDB2, LMO2, LRP4, LRRC17, LRRN3, LSM6, MAGED1, MARCKSL1, MCM4, MEF2C, MGP, MMP7, MRPS28, MRTFB, MSMB, MTF2, MTR, MTUS1, MYBPC1, MYO5C,
NAP1L3, NEDD9, NMB, NRGN, NSL1, NUDT4, NUP37, NUSAP1, OARD1, OLFM4, ORC5, PBX1, PCNA, PEG3, PER2, PEX2, PKP1, PLCB1, PLK1, PLP1, PLPP1, PLTP, POLE2, PON2, PPCS,
PPIH, PPP2R3C, PPP3CA, PTBP2, PTGS2, PTHLH, PTPRZ1, RAMP1, RELB, RGS5, RNASET2, RNF128, RPS26, S100P, SCGB2A2, SCRG1, SCYL3, SELE, SERPINA3, SERPINA5, SFPQ, SHCBP1, SLC12A2, SLC15A2, SLC2A10,
SMAD3, SMC1A, SNAPC1, SOBP, SOX4, SPA17, SPARC, SPINK1, SPOCK1, SPRR1B, SPRR3, SSBP1, STAR, TACSTD2, TBC1D31, TCF4, TCIM, TCN1, TCTN3, TESC, TF, TGIF1, THYN1, TIMM17B, TIPARP,
TIPIN, TKTL1, TMEM100, TOP2A, TP63, TPSAB1, TPSB2, TRIM29, TRMT5, TSNAX, TYRP1, UBR7, USP11, VRK1, ZHX2, ZIC1, ZNF226

Down-regulated or lower (243):
MLXIP, EIF5A, ENTPD4, CD300A, PHC2, ADCY9, PCK1, FADS1, LGALS2, C1QA, KTN1, SHMT2, KIF1A, ECHDC3, HLA-DQA1, HMGCS1, STK25, STX3, C1QB, RTN1, SST, KCNS3, CCL8, NXN, COBL,
KEAP1, CERS2, DENND5A, NPC1, MLPH, HPCAL1, OGFRL1, DDIT4, PLEKHM1, NNMT, S100A14, BCL2L2, PRRC2B, GZMA, PHGDH, DYNLT1, JMJD6, TENT4A, GLRX, SLC2A6, INSIG1, FAM171A1, GCH1, LOX, FZD2,
MT1M, TBC1D2, CXCL10, ST3GAL1, PFKP, PLAC8, ABLIM3, CAPG, STK26, AGAP1, RXRA, TRIB3, TBL1X, FOXD1, INPP5E, PRSS8, LSS, TCTA, OSBPL10, ACADVL, PYCR1, SLC20A1, BEX4, RAB6A, MLLT11,
SERPING1, PITX1, SLC7A1, GAL, MSMO1, SNX10, MICAL2, TNNT1, P2RX5, RUBCN, CLIP2, XPOT, LARP6, OSMR, STAM, TXNRD1, HSPB8, GOLM1, PRUNE2, MPRIP, GLS, SRD5A1, CHST15, DHCR24, SLC7A7,
TRIM44, PXDN, REEP1, ITGA5, PTPRE, CFB, PPP1R26, PLOD1, KRT18, AP1M2, HSPA8, RSU1, TSC22D3, IRAK1, CD163, CTSZ, CYB5A, FTH1, SAMSN1, CHAC1, PEG10, ST6GALNAC5, CHST2, SLC7A5, SH2B3,
PGGHG, KDM5D, MPZL1, CBS, GPX3, CSNK1E, ACSL1, MRPS2, RPS4Y1, ARNT2, CYP51A1, FDPS, PAFAH1B1, XBP1, ANKRD27, SLC1A3, DNAJA3, CRABP2, PAPSS2, STX1A, LDOC1, GFPT1, PPARG, PCK2, CTSB,
IDI1, LPIN1, FXYD5, MS4A4A, ATP13A2, ITPR3, IL10RA, B4GALT5, DRAM1, NMU, ATP2C1, HMGCR, LHFPL2, SCD, DHCR7, CTNND1, PVR, HERPUD1, CA12, MGLL, TBC1D9, RAB8A, TMEM158, CRISP3, ABL1,
CHI3L1, DUSP5, TGM2, NUPR1, ETS2, ME1, NHERF1, KAZN, ASNS, SLC7A8, FKBP4, ARHGEF2, KCNK3, ASS1, TRIM16, GDF15, SLC7A11, CEBPB, FGL2, PDE2A, RAP1GAP2, RAB17, IDO1, PANK3, FUT1,
ITGAM, RIMS3, EPB41L3, REEP5, ANK2, BNIP3, TNFAIP2, ATF4, GAB2, CXCL9, PDLIM2, SOD2, STC1, ATP6V1B2, PFKM, TKT, ADCY7, EIF1AY, FOLR1, AACS, GNPDA1, AHNAK, SREBF2, STC2, TBC1D16,
ISG20, SQLE, YME1L1, PLA2G15, UPP1, MPST, PMP22, CDA, STMN2, L1CAM, LDLR, HMOX1, CLDN7, PIEZO1, CCNB1IP1, PPP1R3C, PHLDA2, ARG2

Set: LFM-A13
